Organism: Homo sapiens
Source: Harmonizome dataset Tahoe Therapeutics Tahoe 100M Perturbation Atlas
Set type: drug perturbation
Association: gene-drug perturbation associations by differential expression of gene following drug perturbation
Measurement: gene expression by RNA-seq

Increased expression (100):
- AKAP12 (A-kinase anchoring protein 12)
- PM20D1 (peptidase M20 domain containing 1)
- TM4SF1 (transmembrane 4 L six family member 1)
- MYH9 (myosin heavy chain 9)
- HNRNPA2B1 (heterogeneous nuclear ribonucleoprotein A2/B1)
- ASPH (aspartate beta-hydroxylase)
- ITGB1 (integrin subunit beta 1)
- HSP90AB1 (heat shock protein 90 alpha family class B member 1)
- MCL1 (MCL1 apoptosis regulator, BCL2 family member)
- FAM107B (family with sequence similarity 107 member B)
- CALM2 (calmodulin 2)
- CAVIN1 (caveolae associated protein 1)
- ANGPTL4 (angiopoietin like 4)
- BASP1 (brain abundant membrane attached signal protein 1)
- DYNC1H1 (dynein cytoplasmic 1 heavy chain 1)
- PHLDB2 (pleckstrin homology like domain family B member 2)
- RPS2 (ribosomal protein S2)
- CALM1 (calmodulin 1)
- NAP1L1 (nucleosome assembly protein 1 like 1)
- TPT1 (tumor protein, translationally-controlled 1)
- WWOX (WW domain containing oxidoreductase)
- TPI1 (triosephosphate isomerase 1)
- PDE4D (phosphodiesterase 4D)
- HSPA8 (heat shock protein family A (Hsp70) member 8)
- TPM3 (tropomyosin 3)
- SMOC1 (SPARC related modular calcium binding 1)
- AP2B1 (adaptor related protein complex 2 subunit beta 1)
- RPL3 (ribosomal protein L3)
- HNRNPH1 (heterogeneous nuclear ribonucleoprotein H1)
- ITGA2 (integrin subunit alpha 2)
- NIPBL (NIPBL cohesin loading factor)
- SPTBN1 (spectrin beta, non-erythrocytic 1)
- DOCK5 (dedicator of cytokinesis 5)
- ZSWIM6 (zinc finger SWIM-type containing 6)
- HNRNPA1 (heterogeneous nuclear ribonucleoprotein A1)
- BMP6 (bone morphogenetic protein 6)
- PRRC2C (proline rich coiled-coil 2C)
- PLEC (plectin)
- SAMD4A (sterile alpha motif domain containing 4A)
- LAMC2 (laminin subunit gamma 2)
- PPP1R15A (protein phosphatase 1 regulatory subunit 15A)
- MYL6 (myosin light chain 6)
- PLOD2 (procollagen-lysine,2-oxoglutarate 5-dioxygenase 2)
- ELL2 (elongation factor for RNA polymerase II 2)
- BNIP3L (BCL2 interacting protein 3 like)
- FLNA (filamin A)
- DDX5 (DEAD-box helicase 5)
- BRD2 (bromodomain containing 2)
- ARPC2 (actin related protein 2/3 complex subunit 2)
- AHNAK (AHNAK nucleoprotein)
- CYP24A1 (cytochrome P450 family 24 subfamily A member 1)
- RPL4 (ribosomal protein L4)
- RPS3 (ribosomal protein S3)
- EGR1 (early growth response 1)
- BLTP2 (bridge-like lipid transfer protein family member 2)
- SFPQ (splicing factor proline and glutamine rich)
- NEDD4L (NEDD4 like E3 ubiquitin protein ligase)
- ACTG1 (actin gamma 1)
- EIF1 (eukaryotic translation initiation factor 1)
- AHNAK2 (AHNAK nucleoprotein 2)
- COXFA4L3 (cytochrome c oxidase associated subunit FA4L3)
- COTL1 (coactosin like F-actin binding protein 1)
- HSPD1 (heat shock protein family D (Hsp60) member 1)
- RRM2 (ribonucleotide reductase regulatory subunit M2)
- TPR (translocated promoter region, nuclear basket protein)
- NFE2L1 (NFE2 like bZIP transcription factor 1)
- ABL2 (ABL proto-oncogene 2, non-receptor tyrosine kinase)
- MYL12B (myosin light chain 12B)
- HIVEP2 (HIVEP zinc finger 2)
- STK17A (serine/threonine kinase 17a)
- ACTN1 (actinin alpha 1)
- YWHAB (tyrosine 3-monooxygenase/tryptophan 5-monooxygenase activation protein beta)
- GDI2 (GDP dissociation inhibitor 2)
- RPL23 (ribosomal protein L23)
- LAMC1 (laminin subunit gamma 1)
- KYNU (kynureninase)
- DSCAM (DS cell adhesion molecule)
- DCBLD2 (discoidin, CUB and LCCL domain containing 2)
- DNAJC5 (DnaJ heat shock protein family (Hsp40) member C5)
- NUMA1 (nuclear mitotic apparatus protein 1)
- ATP2B1 (ATPase plasma membrane Ca2+ transporting 1)
- MSN (moesin)
- SON (SON DNA and RNA binding protein)
- PTPRF (protein tyrosine phosphatase receptor type F)
- GBE1 (1,4-alpha-glucan branching enzyme 1)
- ERRFI1 (ERBB receptor feedback inhibitor 1)
- ANKRD11 (ankyrin repeat domain 11)
- SRSF5 (serine and arginine rich splicing factor 5)
- CFAP298 (cilia and flagella associated protein 298)
- NABP1 (nucleic acid binding protein 1)
- TASOR2 (transcription activation suppressor family member 2)
- SRRM2 (serine/arginine repetitive matrix 2)
- TAF15 (TATA-box binding protein associated factor 15)
- TOP2A (DNA topoisomerase II alpha)
- BZW1 (basic leucine zipper and W2 domains 1)
- PRSS23 (serine protease 23)
- MYL12A (myosin light chain 12A)
- RAD21 (RAD21 cohesin complex component)
- MT1X (metallothionein 1X)
- BDP1 (BDP1 general transcription factor IIIB subunit)

Decreased expression (100):
- FTH1 (ferritin heavy chain 1)
- MT2A (metallothionein 2A)
- GAPDH (glyceraldehyde-3-phosphate dehydrogenase)
- FTL (ferritin light chain)
- ERO1A (endoplasmic reticulum oxidoreductase 1 alpha)
- VIM (vimentin)
- TMSB10 (thymosin beta 10)
- TXNRD1 (thioredoxin reductase 1)
- IGF2 (insulin like growth factor 2)
- ROBO2 (roundabout guidance receptor 2)
- IGFBP3 (insulin like growth factor binding protein 3)
- P4HB (prolyl 4-hydroxylase subunit beta)
- RPLP1 (ribosomal protein lateral stalk subunit P1)
- THSD4 (thrombospondin type 1 domain containing 4)
- FNDC3B (fibronectin type III domain containing 3B)
- POTEF (POTE ankyrin domain family member F)
- RPS29 (ribosomal protein S29)
- BABAM2 (BRISC and BRCA1 A complex member 2)
- ERBIN (erbb2 interacting protein)
- SLC2A3 (solute carrier family 2 member 3)
- TPD52 (tumor protein D52)
- RPS6 (ribosomal protein S6)
- KCMF1 (potassium channel modulatory factor 1)
- CD99 (CD99 molecule (Xg blood group))
- ATP5F1B (ATP synthase F1 subunit beta)
- RPL36 (ribosomal protein L36)
- EGFR (epidermal growth factor receptor)
- PFN1 (profilin 1)
- ZFAND3 (zinc finger AN1-type containing 3)
- PDIA3 (protein disulfide isomerase family A member 3)
- MAP1LC3B (microtubule associated protein 1 light chain 3 beta)
- IGFBP4 (insulin like growth factor binding protein 4)
- CYP1B1 (cytochrome P450 family 1 subfamily B member 1)
- RTN4 (reticulon 4)
- RPL28 (ribosomal protein L28)
- RPS19 (ribosomal protein S19)
- ARID2 (AT-rich interaction domain 2)
- PARD3 (par-3 family cell polarity regulator)
- GPRC5A (G protein-coupled receptor class C group 5 member A)
- MAP4K5 (mitogen-activated protein kinase kinase kinase kinase 5)
- KMT2E (lysine methyltransferase 2E (inactive))
- RPS25 (ribosomal protein S25)
- RPS27 (ribosomal protein S27)
- SEMA3C (semaphorin 3C)
- MAP3K20 (mitogen-activated protein kinase kinase kinase 20)
- RICTOR (RPTOR independent companion of MTOR complex 2)
- NRG1 (neuregulin 1)
- PPDPF (pancreatic progenitor cell differentiation and proliferation factor)
- PABPC1 (poly(A) binding protein cytoplasmic 1)
- RBPJ (recombination signal binding protein for immunoglobulin kappa J region)
- FGB (fibrinogen beta chain)
- PTPN12 (protein tyrosine phosphatase non-receptor type 12)
- SVIL (supervillin)
- MAP3K2 (mitogen-activated protein kinase kinase kinase 2)
- MAP1B (microtubule associated protein 1B)
- BHLHE40 (basic helix-loop-helix family member e40)
- CITED2 (Cbp/p300 interacting transactivator with ED-rich tail 2)
- TRIO (trio Rho guanine nucleotide exchange factor)
- RPS16 (ribosomal protein S16)
- ASH1L (ASH1 like histone lysine methyltransferase)
- RNF145 (ring finger protein 145)
- RHOA (ras homolog family member A)
- TPM1 (tropomyosin 1)
- P4HA1 (prolyl 4-hydroxylase subunit alpha 1)
- KDM2A (lysine demethylase 2A)
- TBL1XR1 (TBL1X/Y related 1)
- PKM (pyruvate kinase M1/2)
- EDIL3 (EGF like and discoidin domains 3)
- RASAL2 (RAS protein activator like 2)
- BICC1 (BicC family RNA binding protein 1)
- MLLT10 (MLLT10 histone lysine methyltransferase DOT1L cofactor)
- IL6 (interleukin 6)
- RPS23 (ribosomal protein S23)
- TPM4 (tropomyosin 4)
- RPL19 (ribosomal protein L19)
- WDR43 (WD repeat domain 43)
- YY1 (YY1 transcription factor)
- SCD (stearoyl-CoA desaturase)
- DENND4A (DENN domain containing 4A)
- ZNF292 (zinc finger protein 292)
- HMGA1 (high mobility group AT-hook 1)
- CYB5B (cytochrome b5 type B)
- CA2 (carbonic anhydrase 2)
- ZNF609 (zinc finger protein 609)
- MYADM (myeloid associated differentiation marker)
- CUX1 (cut like homeobox 1)
- MAP3K5 (mitogen-activated protein kinase kinase kinase 5)
- USP3 (ubiquitin specific peptidase 3)
- STAT3 (signal transducer and activator of transcription 3)
- S100A10 (S100 calcium binding protein A10)
- HSPB1 (heat shock protein family B (small) member 1)
- NOP58 (NOP58 ribonucleoprotein)
- SBF2 (SET binding factor 2)
- PTK2 (protein tyrosine kinase 2)
- AK1 (adenylate kinase 1)
- PACS1 (phosphofurin acidic cluster sorting protein 1)
- CYRIB (CYFIP related Rac1 interactor B)
- HMGCS1 (3-hydroxy-3-methylglutaryl-CoA synthase 1)
- AKAP13 (A-kinase anchoring protein 13)
- COG5 (component of oligomeric golgi complex 5)

Gene set: Clonidine (hydrochloride)_NCI-H2030
Clonidine (hydrochloride) perturbation in NCI-H2030 cell line (Tahoe Therapeutics)
